Proteogenomic Forebrain Resulting Hyperactivated GSE93325 1
Mus musculus, Enrichr library RNAseq Automatic GEO Signatures Mouse

Study: GSE93325
Set type: genes differentially expressed between conditions of a GEO RNA-seq study

Up-regulated or higher (249):
Ovol2, Map4, Dock9, Aen, Klf9, Gprc6a, Trim37, Htr5a, RP23-202K1.1, Wdr62, Trbc2, Pla2g4e, Gm18609, Scd2, Mfsd11, Fabp3, Eps15, Thrsp, Gm8369, Cyp4x1, Vsig2, Ryr2, Gm9936, Aldh18a1, Chgb,
Bbc3, Bfsp2, Gucy2f, Psph, Cyb5r2, Myo5a, Myo1a, Plcxd2, Snx10, Slc3a2, Dhcr24, Zbtb16, Hps4, Scd1, Gfap, Sesn2, Fam107a, Dok5, Nefl, Map7d2, Vwc2l, Asns, Pck2, Ube2w, Dct,
Insig1, Glipr2, Lpl, Aox4, Gm5946, Lao1, Mei4, Kcnt2, Ubtd1, Slc6a9, Prkaa2, Kif5a, Snph, Ykt6, Crhr1, Sptbn4, Slc7a3, Csf2rb2, Pla1a, Fam124a, Cnnm1, Lrp4, Prkcg, Eif2s2, Stc2,
Nln, Vegfa, Castor2, Atp8a1, Eprs1, Cdkl2, Mt2, Eml6, Kif1a, Sec14l1, Psd3, Kif3b, Cox6a2, Cpeb1, Xpot, Gm4131, Mapk4, Akap19, Wdr7, Aldh1l2, Otogl, Pip4k2a, Necab1, Trnp1, Smim13,
Ntng2, Mef2c, Mvd, Tmem144, Pgm2l1, Sytl2, Ackr1, Slc26a4, Depp1, Lcorl, Mthfd2, Entrep1, Aacs, Dnah5, Myo16, Met, Yars1, Prss12, Aspg, Flcn, Arhgap23, Itprid1, Cebpd, Camk4, Agtpbp1,
Abca7, Mars1, Adamts18, Eif4ebp1, Kif3c, Atf5, Plbd2, RP23-328F3.4, Trib3, Lrrc26, Rab39b, Mid1ip1, Kctd16, Uap1l1, Krt12, Ttl, Akt3, Igfbp3, Tbc1d5, Mroh1, Adra1d, Acsl4, Psat1, Ddit4, Aars1,
Abca3, Hif3a, Rxfp1, Atp6ap2, AI413582, Cacna2d1, Oplah, Osbpl1a, Eps8l3, Mctp1, Clcn7, Pot1a, Cabp1, Arhgef2, Edem1, Scrg1, Cyb5r1, Vegfd, Exoc6, Arap2, Mib1, Dach2, Cds1, Appl2, Hsd17b7,
Sesn3, Lars1, Baiap2, Dock3, Kcnn1, Rtp1, Ids, Cnksr2, A930018M24Rik, Ucp2, Fasn, Snx7, Ostm1, Shmt2, Trim29, Bcat1, 4933427I04Rik, Tars1, Atxn2l, Tsc22d3, Ferry3, Snap91, Per1, Acot13, Cars1,
Tef, Nars1, R3hdm1, Pitpnm2, Gars1, Plb1, Rragd, Mtmr6, Sanbr, Mt1, Dync1h1, Vxn, Clip3, Cadm3, Tmod1, Cryab, Cyfip2, Stx1a, Sat1, Hrk, Trp53inp1, Pycr1, Nwd2, Slc6a17, Trim66,
Slc38a7, Pcdhac1, Mthfd1l, Creg2, Trp53inp2, Ddn, Gucy1b1, Aldoc, Folh1, Spire1, Slc7a5, Arhgap44, Plekhh3, Phf14, Cst3, Ass1, Cdkn1b, Cav2, Zhx3, Cpne4, Smyd3, Gm28539, Mypn, Abca8a

Down-regulated or lower (250):
Acacb, Ackr3, Acot1, Adarb2, Adh1, Adora2a, Akap5, Alcam, Angptl2, Ankrd37, Ankrd63, Ano1, Anp32a, Aplnr, Aqp1, Arrdc4, Arx, Arxes1, Asb2, Asic4, Atp1b3, Bcl11b, C130074G19Rik, Cacna2d2, Calr,
Cbln2, Cd82, Cdc42ep1, Cdca7, Cdh8, Cdk2ap1, Cdt1, Cldn5, Cntfr, Col18a1, Col22a1, Col27a1, Col8a2, Cpne5, Crabp1, Crhbp, Crtap, Ctsc, Cxcl14, Dab2, Dach1, Defb11, Dipk2a, Dlx1, Dlx2,
Dlx5, Dlx6, Dusp4, Dut, Ecrg4, Eef1g, Efemp2, Ephb1, Erbb4, Etv4, Evi2a, Fam181b, Fam222a, Fam243, Fcrl2, Fndc9, Folr1, Foxp2, Fxyd1, Fxyd7, Gad1, Gad2, Gbp4, Rgs16, Glra2,
Gm10146, Gm10163, Gm10288, Gm10443, GM11518, Gm13889, Gm1604a, Gm4332, Gm6286, Gm6863, Gm7536, Gm9843, Gna14, Gng7, Gpr153, Gpr6, Gpr88, Gpx1, Gsg1l, H2az2, H3f3a, Hadh, Hmgn1, Hmgn2, Hnrnpa1,
Hs3st3b1, Hsp90b1, Id4, Ier5, Igfbp4, Igfbpl1, Kcne2, Kcnip1, Kcnip2, Kcnj13, Kif26a, Kirrel1, Lgi4, Lhx6, Lmo2, Lrrc32, Lxn, Lypd1, Macroh2a2, Maml2, Map3k1, Mcm2, Mcm5, Mdfi, Mdk,
Meis2, Metrn, Mgll, Mmrn1, Mpped2, Msx1, Mycn, Nipsnap2, Npr1, Nptx2, Nxph1, P2ry12, Pbx3, Pcdh18, Pcp4l1, Pde1b, Pdia3, Pdyn, Pea15a, Phlda1, Pik3cg, Pipox, Plekhg1, Pltp, Pou2f1,
Pou3f4, Ppp1r1b, Prdx1, Prdx2, Ptbp1, Ptchd4, Ptges, Ptma, Ptprm, Qrfprl, Rarb, Rbms3, Rbp1, Rcan2, Rcn3, Rgs2, Rgs8, Rnd3, Rpa3, Rpl10-ps3, Rpl10a-ps1, Rpl14, Rpl18a, Rpl28-ps1, Rpl3,
Rpl3-ps1, Rpl36a-ps2, Rpl37a, Rplp0, Rplp2, Rpp25, Rps13, Rps15, Rps16-ps2, Rps19, Rps23-ps1, Rps26, Rps27a, Rps29, Rps4x, Rps5, Rps8, Rps9, Rpsa-ps10, Rxrg, Cd36, Sertad4, Sfrp2, Sp5, She,
Slc29a1, Slc32a1, Slc38a3, Slc38a5, Slc39a8, Slc6a1, Slitrk6, Smad3, Smo, Sod1, Sox1, Sox13, Sox2, Sox6, Sox8, Sp9, Spats2l, Spon2, Sst, Stac2, Stat5b, Steap3, Strip2, Synpr, Syt6,
Taf4b, Tcf7, Tek, Tgfa, Th, Tmem132c, Tmsb10, Tmtc2, Tnfsf10, Tpt1-ps3, Tril, Trpc7, Tshz1, Tspan9, Uba52rt, Uba52, Vax1, Vstm4, Wdr86, Wnt7a, Zfp423, Zfp521, Zfp536, Zfp955b, Zmat4
